CPC007 A375 24H-BRD-K32501161-10.0
Homo sapiens, Enrichr library LINCS L1000 Chem Pert

Set type: genes differentially expressed after treatment with a drug or compound
Resource: https://clue.io/

Up-regulated or higher (140):
- BICRAL (BICRA like chromatin remodeling complex associated protein)
- ANKMY1 (ankyrin repeat and MYND domain containing 1)
- ABI2 (abl interactor 2)
- DDX18 (DEAD-box helicase 18)
- DOCK6 (dedicator of cytokinesis 6)
- FCER1G (Fc epsilon receptor Ig)
- ZNF84 (zinc finger protein 84)
- CASP4 (caspase 4)
- ZPBP (zona pellucida binding protein)
- MPC2 (mitochondrial pyruvate carrier 2)
- DCAF10 (DDB1 and CUL4 associated factor 10)
- POLE2 (DNA polymerase epsilon 2, accessory subunit)
- EDA (ectodysplasin A)
- ERLIN1 (ER lipid raft associated 1)
- NHLRC2 (NHL repeat containing 2)
- GYPA (glycophorin A (MNS blood group))
- CASP5 (caspase 5)
- FAM13B (family with sequence similarity 13 member B)
- AFF1 (ALF transcription elongation factor 1)
- ARHGEF3 (Rho guanine nucleotide exchange factor 3)
- TRAPPC3 (trafficking protein particle complex subunit 3)
- HLF (HLF transcription factor, PAR bZIP family member)
- PCDH7 (protocadherin 7)
- NR0B1 (nuclear receptor subfamily 0 group B member 1)
- CXCR5 (C-X-C motif chemokine receptor 5)
- SMC1A (structural maintenance of chromosomes 1A)
- UBQLN2 (ubiquilin 2)
- TANC2 (tetratricopeptide repeat, ankyrin repeat and coiled-coil containing 2)
- ASCL1 (achaete-scute family bHLH transcription factor 1)
- SLC27A3 (solute carrier family 27 member 3)
- POLR1HASP (POLR1H antisense, pseudogene)
- JPT2 (Jupiter microtubule associated homolog 2)
- ADCY2 (adenylate cyclase 2)
- GRID2 (glutamate ionotropic receptor delta type subunit 2)
- ANP32A (acidic nuclear phosphoprotein 32 family member A)
- ZRSR2 (zinc finger CCCH-type, RNA binding motif and serine/arginine rich 2)
- AP2S1 (adaptor related protein complex 2 subunit sigma 1)
- CSDE1 (cold shock domain containing E1)
- RRAGA (Ras related GTP binding A)
- C2CD5 (C2 calcium dependent domain containing 5)
- ANXA11 (annexin A11)
- PPARG (peroxisome proliferator activated receptor gamma)
- ZYX (zyxin)
- BCL2L14 (BCL2 like 14)
- HEY1 (hes related family bHLH transcription factor with YRPW motif 1)
- CROCC (ciliary rootlet coiled-coil, rootletin)
- FBXL12 (F-box and leucine rich repeat protein 12)
- THAP11 (THAP domain containing 11)
- FOXRED2 (FAD dependent oxidoreductase domain containing 2)
- CPA4 (carboxypeptidase A4)
- KCNMA1 (potassium calcium-activated channel subfamily M alpha 1)
- DST (dystonin)
- MVB12B (multivesicular body subunit 12B)
- LAMA2 (laminin subunit alpha 2)
- EDEM1 (ER degradation enhancing alpha-mannosidase like protein 1)
- APOE (apolipoprotein E)
- ADH5 (alcohol dehydrogenase 5 (class III), chi polypeptide)
- MNAT1 (MNAT1 component of CDK activating kinase)
- MAGOHB (mago homolog B, exon junction complex subunit)
- ASRGL1 (asparaginase and isoaspartyl peptidase 1)
- HACL2 (2-hydroxyacyl-CoA lyase 2)
- TALDO1 (transaldolase 1)
- ZNF329 (zinc finger protein 329)
- FBXO9 (F-box protein 9)
- PKP3 (plakophilin 3)
- CPD (carboxypeptidase D)
- EIF1AX (eukaryotic translation initiation factor 1A X-linked)
- UBE2C (ubiquitin conjugating enzyme E2 C)
- ZSCAN16 (zinc finger and SCAN domain containing 16)
- CA14 (carbonic anhydrase 14)
- KIFC3 (kinesin family member C3)
- ATP5PO (ATP synthase peripheral stalk subunit OSCP)
- GPD2 (glycerol-3-phosphate dehydrogenase 2)
- CLEC4M (C-type lectin domain family 4 member M)
- SNCA (synuclein alpha)
- PLCE1 (phospholipase C epsilon 1)
- CEP72 (centrosomal protein 72)
- AVIL (advillin)
- ATMIN (ATM interactor)
- CPED1 (cadherin like and PC-esterase domain containing 1)
- DRD2 (dopamine receptor D2)
- ZZEF1 (zinc finger ZZ-type and EF-hand domain containing 1)
- AAMDC (adipogenesis associated Mth938 domain containing)
- LGALS4 (galectin 4)
- CDHR1 (cadherin related family member 1)
- PRKAG2 (protein kinase AMP-activated non-catalytic subunit gamma 2)
- EPOR (erythropoietin receptor)
- CDH3 (cadherin 3)
- C5 (complement C5)
- CRTC1 (CREB regulated transcription coactivator 1)
- CHRNA9 (cholinergic receptor nicotinic alpha 9 subunit)
- GREM2 (gremlin 2, DAN family BMP antagonist)
- B4GALT4 (beta-1,4-galactosyltransferase 4)
- IDUA (alpha-L-iduronidase)
- DTX3 (deltex E3 ubiquitin ligase 3)
- DNAH9 (dynein axonemal heavy chain 9)
- RBM15B (RNA binding motif protein 15B)
- ASAP2 (ArfGAP with SH3 domain, ankyrin repeat and PH domain 2)
- DYNC2LI1 (dynein cytoplasmic 2 light intermediate chain 1)
- ZNF93 (zinc finger protein 93)
- TCERG1 (transcription elongation regulator 1)
- ARID5A (AT-rich interaction domain 5A)
- CTBP2 (C-terminal binding protein 2)
- JUN (Jun proto-oncogene, AP-1 transcription factor subunit)
- CD33 (CD33 molecule)
- ZNRF4 (zinc and ring finger 4)
- ZNHIT1 (zinc finger HIT-type containing 1)
- DBH (dopamine beta-hydroxylase)
- INF2 (inverted formin 2)
- AKT1 (AKT serine/threonine kinase 1)
- KCNK5 (potassium two pore domain channel subfamily K member 5)
- HECW1 (HECT, C2 and WW domain containing E3 ubiquitin protein ligase 1)
- CCL25 (C-C motif chemokine ligand 25)
- CBLL1 (Cbl proto-oncogene like 1)
- CYLD (CYLD lysine 63 deubiquitinase)
- CDKN2D (cyclin dependent kinase inhibitor 2D)
- UNC93B1 (unc-93B1 regulator of TLR signaling)
- NR0B2 (nuclear receptor subfamily 0 group B member 2)
- ZP2 (zona pellucida glycoprotein 2)
- MAIP1 (matrix AAA peptidase interacting protein 1)
- BTF3P11 (basic transcription factor 3 pseudogene 11)
- FERRY3 (FERRY endosomal RAB5 effector complex subunit 3)
- ZNF148 (zinc finger protein 148)
- ZNF839 (zinc finger protein 839)
- RGS9 (regulator of G protein signaling 9)
- COL8A2 (collagen type VIII alpha 2 chain)
- DAPK1 (death associated protein kinase 1)
- PTK2B (protein tyrosine kinase 2 beta)
- CEP76 (centrosomal protein 76)
- HNF4G (hepatocyte nuclear factor 4 gamma)
- TAF1D (TATA-box binding protein associated factor, RNA polymerase I subunit D)
- CCDC30 (coiled-coil domain containing 30)
- AKR1B1 (aldo-keto reductase family 1 member B)
- DOCK9 (dedicator of cytokinesis 9)
- CMPK1 (cytidine/uridine monophosphate kinase 1)
- HSD17B11 (hydroxysteroid 17-beta dehydrogenase 11)
- PAX4 (paired box 4)
- CYP2W1 (cytochrome P450 family 2 subfamily W member 1)
- ZSCAN12 (zinc finger and SCAN domain containing 12)
- EZH1 (enhancer of zeste 1 polycomb repressive complex 2 subunit)

Down-regulated or lower (140):
EGFR, CDC25A, GCAT, PUS7L, CES3, KCNA6, EHD3, RPN1, GFI1B, FAM215A, HLA-DRB6, ST6GALNAC2, WASF3, SHC1, PRUNE1, RADX, ALDOA, NGRN, ACTR5, APAF1, APPBP2, CD320, FERMT2, OXCT1, ZDHHC6,
ATP8B4, ACOT13, CLN3, APOA1, PCM1, PPID, DNAJC1, CLEC1B, GMNN, GHR, CD81, MAPKAPK5, CREBBP, DAXX, PPP2R5A, LAMA3, FCAR, FLJ11292, EP300, AICDA, COL4A6, KAT8, H2AC8, HES1, LSR,
H2AC6, BEND5, RETREG2, STK39, COL5A1, ADGRB3, LYRM1, ARHGEF2, HNRNPL, ASB1, COL10A1, ERG28, CCHCR1, CDC14B, KIFBP, GP2, ARL1, ENOPH1, BNC2, CD47, ATP5PB, ATP5MJ, FGF18, CACNB1, FLAD1,
CNIH1, FDFT1, CHL1, DDX27, CENPA, ACAD8, SYNRG, MYL9, ELMO1, EGFL6, GTF2A1, DNAJC9, CYP4F11, PUF60, DAG1, CALR, HAUS7, MAN2B1, CADM4, LOC440792, CNTLN, SACK1E, GPX7, ATP6V1D, CLTCL1,
PIGB, FAM53B, ACAA2, COPZ1, GHRHR, CENPE, ADGRE3, STAT5B, AMH, CASKIN2, BBX, CAPNS1, ARHGDIB, ANKRD27, COL11A1, GNAS, H2BC5, B3GALT2, ACTB, ATF7IP, HROB, GPATCH3, ZC2HC1C, CDKL5, PIP4K2B,
MTA1, FUBP1, TIMM17B, GRN, ITGB5, EDNRB, ANKRD12, IKBKE, SLC37A4, DEGS1, CDK2, COX5B, GABRG2, CLEC16A, ADAM17
